# Abamectin

Organism: Homo sapiens
Source: Enrichr library LINCS L1000 Chem Pert Consensus Sigs
Set type: genes differentially expressed after treatment with a drug or compound
Resource: https://maayanlab.cloud/sigcom-lincs/#/Download

Up-regulated or higher (246):
IFI44 RRAGD ANGPT1 STAP1 NFAT5 HOXC10 STAR BEX1 POLG2 TMEM230 IGFBP5 SERPINA1 PLAAT4 FXYD3 LYPLA1 AKT1 AKR1B1 AIM2 ZNF91 NMNAT2 TMEM147 SELENOT HDDC2 GSTT1 FARP1
PLOD2 ARL5A TBX3 LSM12 CHST2 IFIT1 IKBKE CALCOCO2 NFKB2 PIH1D1 LAMP5 ISG15 CDH19 MDH1 SLPI GALC SORBS3 CTSW IGF2BP3 RFTN1 SPIB SCGB2A1 DHRS2 PLK2 SALL1
EFHD1 TRIB2 GPC3 KRT13 TF HLA-DMA MAGEA12 GNA11 MINDY1 ALDH3A2 LGALS3 KYNU NKG7 HOXB7 ALOX5 BEX4 SNAI2 HLA-DQA1 GJA1 RPS4Y1 PLEKHM1 TSPAN7 OPN3 EXTL2 SCG2
MUC5B TTLL1 ZNF185 PAX8 CHPT1 MSN DYNLT3 UGCG MARCKS SELENOP CCN1 C1RL CNDP2 LGR4 PHF11 HSP90AA1 RARRES1 PTPN6 SLC47A1 VCAM1 ABHD14A GLUD2 GTF3A WASL MAGEA3
PLA2G2A MUC16 TIAM1 ABCA8 HBB TMEM14B CA12 EXT1 CNPY3 BRCA1 QPRT CDKN2A SNX11 GSR S100A6 AKR1B10 C1S UXS1 TCF4 POSTN PEBP1 MPZL2 POLD4 VIM COL6A3
KRT16 RAB31 SLC25A37 COL11A1 SNX5 GPNMB NEUROD1 LRRC32 JCHAIN KRT19 KDELR3 LPAR6 NNMT PTGES DPYD SKAP2 RAB25 GTPBP8 NT5DC2 DEPP1 PDE8B PCOLCE2 ATP6V1D SQOR KRT6A
VLDLR NRCAM CD200 FEZ2 RIOX2 ATP5MC1 UCHL3 LASP1 CP POLR2I TRAPPC3 NTS PCOLCE ELP1 CCL4 NREP ANXA1 FAM162A IFI44L ZSCAN18 GABRE RUFY3 KCNE4 DEPTOR TPP2
PDGFRA TMEM259 RBBP4 CYCS CYBB NGRN ITIH2 GPX3 SORL1 MARCKSL1 FLRT3 SMAD3 DKK1 GNAS ITM2A LEF1 HEATR1 TPI1 IL33R DHRS3 HEXA VPREB1 TSPO PCNA FDX1
MRPS12 SERPINA3 SLC46A3 SCAF4 MX1 RAB27A SUPV3L1 CTH MRPS16 FGG CD79B KRT7 TNC NT5E SDHD LY6E IL1RN S100P COL6A2 HK2 ANAPC13 UBE2M RBX1 HSPB8 CHI3L1
SGK1 IFITM1 ADH5 FOXO1 GLUL TXNIP HOXC6 HACD3 MAGEA6 THBS2 ASS1 PRKAG2 IFRD2 KRT15 SELENOW CYC1 DNAJC24 KLF5 MSX1 TRH IFI6

Down-regulated or lower (246):
ABCB1, ACKR3, ACOT7, ADRA2A, AFF4, AGR2, AK4, ALDH7A1, ANO1, ANXA3, AREG, ARHGEF12, ARL4A, ASCL1, BCAT1, BDH1, BPHL, C2CD5, CAB39, CACNA1D, CAPN6, CASP10, CAV1, CCR2, CDC20,
CDC42EP3, CDC42SE1, CDK5R1, CDKN1B, CERS6, CHAC1, CHRDL1, CIAO3, CLEC5A, COL9A2, CORO1C, CPA3, CPD, CPNE1, CREB1, CRK, CSK, CXCL13, CXCL3, CXCL5, CXCL6, CYFIP1, DACH1, DAG1, DAPK1,
DCX, DCXR, DEF8, DOP1B, DPEP1, DPYSL3, DSE, DUSP3, ECPAS, EEF1A2, ELK3, ENAH, EPCAM, EREG, ERGIC3, ESRP1, ESRP2, ETNK1, F3, FAM107A, FASN, FBN1, FBP1, FBXO28, FCER1A,
FCHO1, FILIP1L, FIS1, FOSL1, G0S2, GAB2, GALNT7, GCC2, GFOD1, GFPT1, GOLT1B, GPC4, GPR183, GPRC5B, GPSM2, GREM1, GSTM3, GSTT2, GUCY1A1, GULP1, HDGFL3, HECA, HSD11B1, HSP90B1, HUWE1,
ICA1, IFRD1, IL32, IRS2, ISL1, JADE2, JMJD6, KAT2B, KLF10, KLHL41, KLK11, KLK12, KLK2, KLK3, LAMP3, LCMT2, LDB3, LDLRAP1, LIPF, LRIG1, LTF, MANSC1, MB, MCL1, MED21,
MERTK, MFSD6, MMP3, MMP7, MSMB, MYO5A, MYO5C, MYO6, NCF2, NCK2, NETO2, NFE2L3, NMU, NOL4, NPDC1, NQO1, NR4A3, NRP1, NVL, OLFM4, OPHN1, OSER1, OSR2, PAGE4, PAIP2B,
PAN2, PBX1, PCSK1N, PDZRN3, PELI1, PENK, PFKFB3, PHLDA1, PIK3C2B, PLCL2, PLK1, PON2, PON3, PPM1H, PPP2R3C, PRKAR2B, PROM1, PRSS3, PTPN12, PTPRO, PYGB, RAB5A, RBKS, RBP4, REG1A,
REG1B, REG3A, RESF1, RFX5, RGCC, RGS10, RLF, RNASE1, RNF103, RNF144A, RRS1, RTN2, RYBP, SCD5, SCG5, SEC16A, SELENBP1, SERPINB6, SH3BP5, SHB, SIRPA, SLC12A2, SLC30A1, SLC38A1, SLC38A2,
SLC7A11, SPAG4, SPATS2L, SPDEF, SPON2, ST6GALNAC2, STEAP1, STIP1, STK38L, STXBP2, SULF1, SYNM, TAB2, TCF12, TCTN2, TDRD7, TENT5C, TES, TEX10, THBD, THBS1, TKTL1, TMEM45A, TMPRSS2, TNFAIP6,
TNNC2, TNNT1, TOX3, TPD52, TRAF5, TRIM14, TSPAN8, TSPYL5, TUBB2A, TUBB2B, TUBB3, TUBB6, TXNDC9, TXNL4B, UBE2E1, USP15, VANGL1, VAPB, VPS37C, VWF, WDR45B
